mefenamic acid-5109
Homo sapiens, Harmonizome dataset CMAP Signatures of Differentially Expressed Genes for Small Molecules

Set type: small molecule perturbation
Association: gene-small molecule associations by differential expression of gene following small molecule perturbation
Measurement: gene expression by microarray

Increased expression (97):
ADAM12 ADGRE2 ADORA1 AGAP2 ALDH3B2 ARPIN BRF1 BTNL2 C1orf54 CEACAM3 CNN1 COMP DAGLA DGKQ DOK5 DUSP1 ESR1 FCAR FCMR FGFR1 FRS3 GABRR2 GNAO1 GPC3 GRB7
GRIN2B HAP1 HLA-DPA1 IFT140 IGHD IL12B IL1RN KCNJ3 KLK13 LGALS8 LLGL1 LMNA MAPK8IP3 MFAP3L MIER2 MLC1 MST1 MX1 MYL4 NCR2 NDNF NF1 NRF1 NRP2 NRTN
OR1F2P OR2H2 PARP11 PAX2 PECAM1 PLEKHF1 PLK4 PNMA8A PPP5C PQBP1 PRTN3 PSG1 PTEN RCN3 RGR RGS12 RPL7 RPS4Y1 RUSC2 SATB2 SCN10A SERHL2 SLC22A14 SLC22A7 SLC48A1
SPHK2 SPO11 ST8SIA3 SYDE1 TAL1 TBC1D30 TDRD1 TDRKH THY1 TLR4 TMEM63A TNS1 TRMT9B TUBA4B UNC13A WNT16 ZER1 ZNF235 ZNF287 ZNF334 ZNF407 ZNF440

Decreased expression (98):
C1orf159, TMEM268, CERT1, FBXW12, MITF, SEMA3A, ZNF408, IRF1, SNX16, NEAT1, PARM1, DSC2, SH2B3, ZNF230, ARL15, MTG1, GNA14, FAM131A, ZW10, CHCHD7, ASH1L, DCAF16, TNKS2, SNORA21, LSM14B,
SLC2A6, DENND4A, SMAD5, SCAMP5, LRFN3, CDIPT, SLITRK5, TM7SF3, RAC3, INCENP, TEAD1, PARD6A, OPA3, ASPSCR1, ZNF358, PITPNM1, ALPK1, YPEL1, SETD6, HYMAI, SPIN1, PLAC8, TNFSF13, SPRYD7, ISL1,
NCS1, DCAF13, MGC12488, IL18, ZBTB44, CCDC47, TUT1, ACAD8, LIMS2, KPNA5, COCH, PAIP2B, ZBTB38, ZNF816, RCBTB2, POLH, FBXL7, EHF, DEAF1, TMA16, SS18L1, PDIA3, NFIX, USP5, SAYSD1,
ADGRG2, NMRK1, RPL23AP32, PPP4R3B, EYA4, CCZ1B, HSPB8, PACS1, SAMD9, RPP25, MTA2, H1-4, CSRNP3, SMAD7, HOXA4, H2AC14, GMEB1, USP27X, ZBTB6, STK16, SLC25A28, SLC14A1, ZFP30
